Organism: Homo sapiens
Source: Enrichr library RNAseq Automatic GEO Signatures Human
Set type: genes differentially expressed between conditions of a GEO RNA-seq study

Up-regulated or higher (250):
AACS, ABHD17C, ADAM33, AGAP3, ALDH4A1, ALPK2, ANKRD13B, APBB2, ARHGAP10, ARHGAP23, ARHGEF28, ARSG, ASB2, ASCL2, ATP9A, B3GAT1, BAIAP3, BCL6, BFSP2, C1orf198, C1orf226, CA8, CAMK2N1, CASP9, CCDC74A,
CD200, CD276, CD82, CD8B, CD8B2, CDH2, CDK5R1, CDKN2C, CEBPA, CLEC7A, CLTCL1, CNIH3, CORO1B, CPM, CPNE7, CPXM1, CRIM1, CRMP1, CTNNA1, CTNND2, CTSA, CTSB, CTTN, CXCL13, CXCR5,
CXXC5, CYFIP1, DCBLD1, DHRS7, DOCK6, DUSP29, ECEL1, EFNB2, EGR2, ELAPOR1, EMID1, ENO4, ERICH5, ERMP1, EVC2, FAAH2, FAIM2, FAM110A, FAM110C, FAM3B, FAM43A, FAM78B, FBLN7, FBXO10, FGF12,
FGFR2, FHL3, FURIN, GADD45G, GALNT10, GALNT2, GALNT8, GAS1, GDF7, GFOD1, GFRA4, GLUD2, GNAZ, GNG4, GPR68, GPRIN1, GRID1, GRIK4, GSE1, H2AZ1, HAL, HES6, HEY1, HEYL, HIP1,
HNRNPLL, HSPA12A, ICA1, IGFBP4, IGSF3, IKZF3, IL21, IL2RB, ILDR2, INA, INHBB, INPP1, JAG1, KCNK5, KIAA1671, KIFC3, KMT5A, KRT80, KSR1, KSR2, LHFPL6, LIF, LONRF3, LRP3, LRRC1,
LRRC61, MAB21L4, MAF, MAFG, MBOAT1, MCF2L2, MERTK, MYCN, MYO7A, NALF2, NBPF4, NCALD, NETO2, NFATC1, NOS1AP, NRIP2, NTRK3, NUAK1, OGDH, P2RY8, PARD3, PDCD1, PFKFB3, PIF1, PIK3R3,
PLXNA2, PLXND1, POU2AF1, POU3F1, PPIAP31, PPP1R16B, PPP1R26, PPP2R2C, PRKCZ, PTPN14, PTPRN2, PVALB, RAB11FIP1, RAI2, RALGDS, RASGRF1, RDH10, RFX8, RGS3, RIMS4, RP11-1166P10.6, RP11-288E14.2, RP11-345J13.1, RP11-565P22.6, RP11-645C24.4,
RP11-91K8.4, RPH3A, SGPP2, SH3TC1, SHISA4, SIPA1L2, SLC16A9, SLC22A15, SLC29A1, SLC30A3, SLC47A2, SLC6A6, SLC7A10, SLC7A5, SLC9A9, SMAD1, SMCO4, SMPD3, SNX24, SP5, SPATA46, SPATS2L, SPSB1, SRGN, ST8SIA1,
STAC, STK32B, STK39, STOM, STX11, SUSD6, SYT11, TBC1D2B, TBXAS1, TENT5C, THADA, TIGIT, TJP2, TMCC2, TMEM171, TMEM178B, TMEM200C, TNFRSF18, TNFRSF1B, TNFRSF4, TNFRSF8, TNFSF14, TNFSF8, TNS4, TOX,
TOX2, TRGC2, TRGV7, TRIM31, TRIM32, TRIM8, TRPV3, TSHR, TSHZ3, TSPAN12, TSPAN5, UCHL1, UST, VAT1L, VIPR2, VOPP1, VSIG10, WNT10A, WNT5B, XXYLT1, ZBED10P, ZNF703, ZNRF1, ZSCAN9, ZSWIM5

Down-regulated or lower (250):
RASSF3, TMOD2, CR1, MAML2, DGKD, KRT73, METAP1D, BACH2, B3GNT3, EPPK1, BCL11A, EMP3, TRPM2, PNPLA7, PIK3R5, CD55, MSX2P1, CELA1, SPTBN1, ADM2, AJUBA, ATP6V0A1, GSAP, ALS2CL, BEX3,
PPFIBP2, MYADM, ARHGEF11, TGFA, TTC16, AMN, ADAM23, EFNA1, TPM2, FZD6, CCR9, THEM4, RUNX3, MMP28, IFTAP, LRP5, MTND4P23, HPGD, TGFB1, ARHGAP32, DLG4, GIPC3, USP44, SLC16A10, EFCC1,
GRIK5, CRTAM, CISH, ROPN1L, ADGRL1, LAYN, RP5-1187M17.10, KLF2, ZNF516, FXYD2, SH3BP5, TLE2, PYGM, CCR7, VPS37B, F2RL1, ITGA5, RHOU, CD248, SCML1, GFRA2, GP5, FAM153A, CAPN2, GOLGA7B,
NT5E, ADGRA3, RGCC, RFLNB, MYO15B, TAF4B, PPM1N, GALNT6, VSIG1, HSPD1P11, NOS3, MGAT4A, AAK1, DPP4, GPR157, RP11-6L6.2, KRT72, ABCB1, ITGA6, NHSL3, PRRT1, GSTM3, SCML4, PRXL2A, NMNAT3,
RIPOR2, GCSAM, DCHS1, NLRP3, LRRN3, WNT10B, GPR171, C20orf96, ADGRE4P, TMEM71, ABCA1, GAL3ST4, CCDC141, PTPRS, FLT3LG, RCAN3, HELB, CDHR1, GNAQ, SPART, CCR12P, CACHD1, SELL, GPR132, TCEA3,
RARG, MEGF6, RCN3, OPN3, APOBR, RGMB, SYNJ2, DNMBP, NLGN2, SUSD4, SEMA6C, MINDY1, SOCS2, TRABD2A, SMARCA1, ZNF629, CTD-2207O23.3, RAB34, CAMKK1, KLF3, TSPAN18, MTND1P8, SAMD3, CRIP3, TRIM46,
AK5, C1orf162, SIAH3, CEACAM4, GBP1, PIK3R6, HKDC1, YBX3, ZBED3, MCTP2, S1PR1, JAML, MTND4LP13, PLEKHA1, CASP10, ASIC1, SLC35G3, GPA33, IRS2, LEF1, SLC25A30, KLHL13, TBXA2R, GABBR1, GPR65,
DACH1, RAP1GAP2, DHRS3, CAMSAP2, HRH2, NELL2, TAMALIN, NRCAM, ZNF652, FHIT, PDE7A, RNF175, LMTK3, ZNF204P, SGTB, LFNG, SYTL3, GPC3, CD244, TXK, WWC2, GPR160, PFKFB2, VCL, ZNF74,
SPON1, PECAM1, SEMA4C, TMEM63A, SOX8, EPHB4, SYTL2, CLOCK, IGF1R, NOG, SYTL1, SHISAL2A, RNF157, PTPRK, VIPR1, PDE3B, HSPG2, SNTB1, ADAM8, SVIL, CHST2, EPHA1, GPR55, HEG1, SLC5A5,
AEBP1, BCL9L, DEPDC7, RRAGD, RHOBTB3, KCTD12, SCRN1, CRIP2, TLDC2, STAP1, FOXP3, RASGRP2, ATG16L2, CTB-133G6.1, CNN3, CSGALNACT1, PCSK5, DSC1, HAPLN3, GNAI1, RARA, PLAC8, PROSER2, PATJ, SMIM3

Gene list: Follicular Helper Effector Lymphocytes GSE58596 1
Study: GSE58596
